Experiment: PPARG DEFICIENCY MOUSE GSE23421 CREEDSID GENE 1231 DOWN
Species: Mus musculus (genes given as human orthologs)
Database: ChEA3 benchmark signatures
Content: genes that go down after a single transcription factor is knocked out, knocked down or overexpressed (GEO study)

Genes (206):
ABCC2, ABHD1, ABHD3, ACAA2, ACER1, ACSF2, ADCK5, ADIG, ADIPOQ, AGMO, AGTR1, ALDH1A1, ALPI, AMN, AMY1A, ANK1, ANXA13, AOC1, AQP1, AQP7, ARG2, ARHGAP20, ATOH1, ATP2B1, B3GALT2,
B3GNT6, BAMBI, BCHE, C1QTNF3, CALCB, CAT, CBR1, CBR3, CD177, CDA, CDK5RAP1, CDKN2B, CEACAM18, CELF5, CFD, CGREF1, CHGA, CIDEC, CIMAP1B, CLDN5, CLDN8, CLEC3B, CLPS, COX7A1, COX8BP,
CRY2, CUBN, CYP4B1, CYTL1, DIO1, DPYD, EDN1, EDN2, EHHADH, ENTPD5, EPHX2, FAAH, FABP1, FAM151A, FAM43A, FAM78A, FASN, FBP1, FFAR2, FMO2, FMO4, FMO5, G0S2, G6PC1, GCLM,
GIP, GPIHBP1, GPT, GSTK1, GUCA2B, HAL, HDAC11, HMGCS2, HOXD10, HPGD, HSBP1L1, IGDCC4, IGFBP3, IGLC2, IGSF23, IL15, IMMP2L, JCHAIN, KCNJ13, KLF15, L3HYPDH, LEAP2, LPL, LRAT, MACROD1,
MAOA, MAOB, ME1, MFAP3L, MME, MPST, MXI1, MZB1, NAALADL1, NAT8, NEU1, NTS, NUPR1, OGN, OPLAH, ORM1, OSR1, OSR2, PCK1, PCOLCE2, PCP4, PCSK1, PDK2, PDK4, PHGR1,
PM20D1, PMP22, PNPLA3, PNPO, PPARA, PPARG, PPARGC1A, PPFIA3, PPL, PRAP1, PRKG2, PRSS23, PYCR1, QPCT, RAB30, RAB4A, RASGEF1B, RBP4, RBP7, REEP6, REG4, RETN, RETREG1, RETSAT, RGS13,
RGS17, RND2, S100G, SCIN, SCT, SEC14L2, SELENBP1, SGK1, SHISA2, SLC10A2, SLC16A7, SLC22A3, SLC22A4, SLC25A45, SLC27A4, SLC2A2, SLC2A9, SLC30A10, SLC34A2, SLC35E3, SLC47A1, SLC51A, SLC5A11, SLC5A6, SMPX,
SST, SULT1A1, SULT1D1P, SYBU, TBC1D24, TCEA3, TESC, THRSP, TMEM35A, TMEM86A, TMEM87A, TMIGD1, TMT1B, TNFRSF14, TNNI1, TPH1, TPPP, TPPP3, TRA, TRIOBP, TRPM6, TSKU, TTC36, TXNIP, UGDH,
UGT1A10, UGT2A3, UNC5B, VNN1, WIPF3, XIST
